# CPC002 HA1E 24H-tracazolate hydrochloride-10.0

Organism: Homo sapiens
Source: Enrichr library LINCS L1000 Chem Pert
Set type: genes differentially expressed after treatment with a drug or compound
Resource: https://clue.io/

Up-regulated or higher (101):
- IREB2 (iron responsive element binding protein 2)
- MYO1F (myosin IF)
- SMC3 (structural maintenance of chromosomes 3)
- NPEPL1 (aminopeptidase like 1)
- ITSN2 (intersectin 2)
- CDK17 (cyclin dependent kinase 17)
- PCNA (proliferating cell nuclear antigen)
- ELOVL6 (ELOVL fatty acid elongase 6)
- GUF1 (GTP binding elongation factor GUF1)
- ZNF93 (zinc finger protein 93)
- POLR1HASP (POLR1H antisense, pseudogene)
- CTTN (cortactin)
- PPIC (peptidylprolyl isomerase C)
- DNAI2 (dynein axonemal intermediate chain 2)
- ASPN (asporin)
- KHDRBS3 (KH RNA binding domain containing, signal transduction associated 3)
- EID1 (EP300 interacting inhibitor of differentiation 1)
- DTX2 (deltex E3 ubiquitin ligase 2)
- ZNHIT1 (zinc finger HIT-type containing 1)
- CTNNAL1 (catenin alpha like 1)
- YIPF1 (Yip1 domain family member 1)
- NR0B1 (nuclear receptor subfamily 0 group B member 1)
- ZNRF4 (zinc and ring finger 4)
- CILP (cartilage intermediate layer protein)
- PPP3R1 (protein phosphatase 3 regulatory subunit B, alpha)
- ETS1 (ETS proto-oncogene 1, transcription factor)
- KATNA1 (katanin catalytic subunit A1)
- KAZN (kazrin, periplakin interacting protein)
- UBR7 (ubiquitin protein ligase E3 component n-recognin 7)
- NR3C1 (nuclear receptor subfamily 3 group C member 1)
- RBKS (ribokinase)
- TAF4 (TATA-box binding protein associated factor 4)
- WASHC3 (WASH complex subunit 3)
- GATA1 (GATA binding protein 1)
- ZNF84 (zinc finger protein 84)
- SNX11 (sorting nexin 11)
- RREB1 (ras responsive element binding protein 1)
- MCTP1 (multiple C2 and transmembrane domain containing 1)
- ARMC6 (armadillo repeat containing 6)
- IQSEC3 (IQ motif and Sec7 domain ArfGEF 3)
- PKLR (pyruvate kinase L/R)
- PDE4DIP (phosphodiesterase 4D interacting protein)
- L1CAM (L1 cell adhesion molecule)
- IGHM (immunoglobulin heavy constant mu)
- CMAS (cytidine monophosphate N-acetylneuraminic acid synthetase)
- IKZF1 (IKAROS family zinc finger 1)
- USP15 (ubiquitin specific peptidase 15)
- PGAM1 (phosphoglycerate mutase 1)
- PRPF4 (pre-mRNA splicing tri-snRNP complex factor PRPF4)
- WSB1 (WD repeat and SOCS box containing 1)
- RFX1 (regulatory factor X1)
- ZPBP (zona pellucida binding protein)
- CEP76 (centrosomal protein 76)
- ZRSR2 (zinc finger CCCH-type, RNA binding motif and serine/arginine rich 2)
- RPL18 (ribosomal protein L18)
- TBXA2R (thromboxane A2 receptor)
- GRK6 (G protein-coupled receptor kinase 6)
- NR0B2 (nuclear receptor subfamily 0 group B member 2)
- BTD (biotinidase)
- HACL2 (2-hydroxyacyl-CoA lyase 2)
- ZSCAN16 (zinc finger and SCAN domain containing 16)
- KAT7 (lysine acetyltransferase 7)
- MPZL1 (myelin protein zero like 1)
- ARID4B (AT-rich interaction domain 4B)
- MAPRE3 (microtubule associated protein RP/EB family member 3)
- ITGB1BP1 (integrin subunit beta 1 binding protein 1)
- HSPG2 (heparan sulfate proteoglycan 2)
- GNPAT (glyceronephosphate O-acyltransferase)
- GZMK (granzyme K)
- IL16 (interleukin 16)
- PLCE1 (phospholipase C epsilon 1)
- ITGA2B (integrin subunit alpha 2b)
- DYNC1LI2 (dynein cytoplasmic 1 light intermediate chain 2)
- CYP2E1 (cytochrome P450 family 2 subfamily E member 1)
- PAX4 (paired box 4)
- RPA1 (replication protein A1)
- PRPF18 (pre-mRNA processing factor 18)
- ITGA7 (integrin subunit alpha 7)
- TNFAIP8 (TNF alpha induced protein 8)
- PHKA1 (phosphorylase kinase regulatory subunit alpha 1)
- NPRL3 (NPR3 like, GATOR1 complex subunit)
- ZZEF1 (zinc finger ZZ-type and EF-hand domain containing 1)
- SOS2 (SOS Ras/Rho guanine nucleotide exchange factor 2)
- LIMCH1 (LIM and calponin homology domains 1)
- LRFN4 (leucine rich repeat and fibronectin type III domain containing 4)
- CPD (carboxypeptidase D)
- ZP2 (zona pellucida glycoprotein 2)
- INPP5B (inositol polyphosphate-5-phosphatase B)
- IFNAR1 (interferon alpha and beta receptor subunit 1)
- YME1L1 (YME1 like 1 ATPase)
- SERPINB13 (serpin family B member 13)
- REEP4 (receptor accessory protein 4)
- TBC1D1 (TBC1 domain family member 1)
- ZZZ3 (zinc finger ZZ-type containing 3)
- SOX11 (SRY-box transcription factor 11)
- ZSCAN12 (zinc finger and SCAN domain containing 12)
- TXNRD1 (thioredoxin reductase 1)
- PPIA (peptidylprolyl isomerase A)
- ZYX (zyxin)
- TAPBPL (TAP binding protein like)
- ZNF839 (zinc finger protein 839)

Down-regulated or lower (28):
- CHD4 (chromodomain helicase DNA binding protein 4)
- RAB27A (RAB27A, member RAS oncogene family)
- DHRS2 (dehydrogenase/reductase 2)
- BLVRA (biliverdin reductase A)
- DIMT1 (DIM1 rRNA methyltransferase and ribosome maturation factor)
- HIRA (histone cell cycle regulator)
- PRKAR1B (protein kinase cAMP-dependent type I regulatory subunit beta)
- EPHA7 (EPH receptor A7)
- CBLB (Cbl proto-oncogene B)
- ADA (adenosine deaminase)
- CSNK1A1 (casein kinase 1 alpha 1)
- BTF3 (basic transcription factor 3)
- DEPDC5 (DEP domain containing 5, GATOR1 subcomplex subunit)
- CLDN7 (claudin 7)
- CEP83 (centrosomal protein 83)
- ARFRP1 (ARF related protein 1)
- EIF1AX (eukaryotic translation initiation factor 1A X-linked)
- HEG1 (heart development protein with EGF like domains 1)
- AGAP2 (ArfGAP with GTPase domain, ankyrin repeat and PH domain 2)
- EHD1 (EH domain containing 1)
- PRKAR1A (protein kinase cAMP-dependent type I regulatory subunit alpha)
- UBE2J1 (ubiquitin conjugating enzyme E2 J1)
- AMPD2 (adenosine monophosphate deaminase 2)
- CENPM (centromere protein M)
- ATG3 (autophagy related 3)
- ATF4 (activating transcription factor 4)
- NTRK2 (neurotrophic receptor tyrosine kinase 2)
- CREBBP (CREB binding lysine acetyltransferase)
